Set: CRCGN017_MCF10A.TP53.M_24H:I14
Species: Homo sapiens
Database: Harmonizome dataset Carcinogenome Chemical Perturbation Carcinogenicity Signatures
Description: trans-cinnamaldehyde 33.6 um perturbation at 24 h in MCF10A.TP53.M (Carcinogenome)
Set type: small molecule perturbation
Association: gene-small molecule perturbation associations by differential expression of gene following small molecule perturbation
Measurement: gene expression by L1000 assay

Increased expression (12):
CNRIP1, STAP2, INTS3, EDEM1, MAMLD1, CCDC92, E2F2, RELB, ABHD6, ABHD4, KIF5C, NFATC3

Decreased expression (5):
CCDC86, GDF15, TM9SF3, ALDH7A1, PLK1
